Set: MAML1
Species: Homo sapiens
Database: Harmonizome dataset CM4AI KOLF21J CRISPRi Gene Perturbation Atlas
Description: mastermind-like 1 (Drosophila). This protein is the human homolog of mastermind, a Drosophila protein that plays a role in the Notch signaling pathway involved in cell-fate determination. There is in vitro evidence that the human homolog forms a complex with the intracellular portion of human Notch receptors and can increase expression of a Notch-induced gene. This evidence supports its proposed function as a transcriptional co-activator in the Notch signaling pathway. [provided by RefSeq, Jul 2008] (NCBI Entrez Gene Database, 9794)
Set type: gene perturbation
Association: gene-gene perturbation associations by differential expression of gene A following perturbation of gene B
Measurement: gene expression by RNA-seq

Increased expression (250):
PCDHA1, OR2B6, TM4SF20, SIRPB2, LUC7L2, HBA1, CSTL1, DSG3, PAX6, GDNF, SCNN1G, OPRL1, WNT3A, RAX, CAPN14, OR2A5, DDX43, NTRK2, NDRG1, ENPP3, FGF21, CHRND, CTRC, SLC46A3, ZFP57,
PBOV1, CA1, TMEM121, PNOC, LRRC63, PTK6, IL2RB, DIO1, LGALS4, UBE2NL, SP6, TNFSF4, KCNU1, LONRF3, STX4, DEFB106B, TRPV6, NOTUM, C3orf22, MS4A15, LCN12, KCNE2, FABP12, TRIM47, SYCE3,
TCP11, KIAA1755, LINC02268, GNGT2, BGN, YIPF7, SOHLH1, SIM1, DUSP8, FMO1, SPMIP11, SLC2A5, CYLC1, NHLH1, MISP3, TTLL13, SRARP, H4C14, OR52P1, SERTM2, CFAP299, CFAP206, CLXN, GK3, LBHD2,
EPOP, BICRA, SAG, MYL10, ZIC4, CATSPERD, IDO2, MEOX1, OLAH, ERVFRD-1, LTBP2, MAP1LC3C, PRB2, CCIN, NKX2-4, HAPLN2, TLR8, TSPAN8, DYNLRB2, DLK1, IL16, MOV10L1, LGSN, PABPC1L2A, OOSP1,
TSPO2, MC1R, LEF1, PCDHA7, PLGLB2, KLF1, CAMK2A, TBC1D10C, SCT, HPX, FAM177B, CYP4F22, SLC6A13, CDH10, F11, C11orf91, EHF, PMP2, APOC4, LRRC32, PCDHGB4, NPPA, MR1, NOG, CERS3,
CST7, ENTPD3, MUC13, MUC15, BCL2L15, CD27, CD28, ALDH3A1, IGIP, EXD1, LMX1A, SMPD1, LRRC24, IDI2, NR5A1, GSTA1, IL18, IL1A, PPP1R14D, CATIP, EGR3, CDRT15L2, SERPINI2, CHIT1, TPPP3,
MZB1, NLRP4, RERGL, CD226, LRRC74B, FES, DHRS9, SLC28A1, C10orf90, TMEM52B, ISX, PF4V1, ISLR2, IRX1, MMP12, FOXG1, PRCD, RGS4, CYP4B1, FUT3, SCIN, FUT6, PRSS22, GALNT5, MT1M,
CLPSL1, VKORC1, MVP, SLC24A4, EPRS1, PROX1, CD52, CCDC18, ZNF835, KCTD3, ABCD3, GNB4, KIF2A, UBN2, PSME3, DYNLL2, MAVS, MALSU1, CINP, ARPC1B, GPR34, TPO, IQCC, HSF1, TFF3,
FMR1, EPB41L5, PLEKHM2, NEXMIF, HSP90B1, DUS3L, CNR2, POTEF, MTMR7, TSR1, YKT6, MRPL52, GTF2IRD1, RPS16, EFCAB14, SPRY2, ACLY, CYP2J2, ZFYVE9, CCNP, CYP2A13, FYB2, CCDC177, MYL5, ARL3,
LRRC66, GLB1L, WNK4, OSCAR, SYT14, SNU13, MRPS23, SCAF11, PPM1L, MCMBP, GON7, PCED1A, ZNF789, JDP2, SPICE1, DEPDC1B, NHERF1, HMGB1, NINJ2, CACNB4, TRIM62, UQCRFS1, MRPS6, GFRA2, PHF1

Decreased expression (99):
TMPRSS11E, TRIM54, RASGEF1C, ERN2, SNX33, AHNAK2, SLC5A11, PLK4, TBCB, SACK1A, TXLNB, ZNF57, PCDHB4, AADACL3, LRRC43, SLC16A6, TTBK1, SERF1B, PLK5, CD8A, ANGPTL7, TMC2, RNASE4, NAT2, LOC124903233,
RIBC1, C4orf50, CFAP61, IL6ST-DT, S100B, GTF2A1L, FAM240C, RSPH10B, GABRR1, CLEC4G, FAM163A, SVEP1, C17orf114, PCGF1, PABPC1, NALCN, PIGP, PRR36, HHIPL1, FOXO3, EPHA1, APC, USP13, IQUB, SPRED3,
RAPGEF4, CACNA1G, TBX6, SLC7A6OS, HNF4G, FHL3, COL14A1, ZNF574, FRMPD3, TSHZ3, SLC2A6, ARL4D, ABTB3, FTH1, MRPL38, ZDHHC22, KLF10, TPX2, PCSK2, KLRB1, ZNG1E, RPS19BP1, EIF2A, TANC2, KCTD9,
C7orf25, USF1, IFI30, N4BP2L1, ZMYM2, DUSP6, FRMD3, LBP, DACT3, CLTRN, HCFC2, GLOD4, PLP2, MRTFB, RERG, PREX1, KLHL15, TUBG2, GAB1, PSMC3IP, MEGF9, UTP6, IL6R, DNAJC16
